Organism: Homo sapiens
Source: Enrichr library RummaGEO DrugPerturbations 2025
Set type: genes differentially expressed after treatment with a drug or compound
Resource: https://rummageo.com/

Up-regulated or higher (1101):
CEBPG, PRR11, DLG5, BMAL1, CRB3, ZNF609, TBX3, CTSK, CLIP4, BRPF3, NCAPD2, TCAF1, KCTD11, JAKMIP3, PCBD2, RNASE1, TENT2, CLPTM1, SETX, VPS37A, CLDN15, SEC24D, SYNE4, TSC22D2, LEMD3,
NAIF1, DHX8, GOLPH3L, DPF2, TOB2, BCL9, TES, SHCBP1, CCNT2, DNAJB2, WHRN, PTPRG, INCENP, CDC37L1, KLF10, SMIM10L1, AZIN1, ILRUN, SMIM14, SFTA2, TMEM167B, CASP4, VCF1, TP53INP2, KBTBD2,
ZNF429, LRIG1, TTC17, GKAP1, SERINC1, HP1BP3, GOLT1B, TOR1AIP1, NFE2L2, TAPT1, FBXO30, ZBTB2, OR6C74, KLHL24, RNF24, CTNNB1, HSPD1, JOSD1, PCDHGB2, AKIRIN1, ACSL1, RRBP1, TBP, RGPD6, RAB1A,
YWHAG, TMED2, SV2A, NAA16, PRDX5, PSTK, SRSF4, NUP93, SEMA6A, SKIL, METTL16, MALT1, SLC9D1, USP40, HAPSTR1, CLEC18B, RASD1, LYST, WDR37, ATG12, SLC33A1, MBD1, MKNK2, PSMD1, CCDC120,
PACSIN2, KLHL27, WAC, ARFGAP3, CTNNA1, PIGF, PNPLA8, KAT6B, DUSP12, ZFHX3, JMJD6, MTHFR, MTFR1, SYNRG, INPP5A, VIPAS39, THSD4, NCOR1, RAD54L2, CEPT1, RDH11, ZCCHC4, UBB, ADAM17, KIAA1958,
FAM133A, FXR1, SLC12A7, KCTD5, SEC22B, MGST1, BRD2, ZBTB5, KPNA2, GMEB2, SENP5, GPATCH8, CFAP73, UGT1A6, AZIN2, SRPRA, FLRT1, BRD8, ZNF229, TERF2IP, C4orf54, P4HA2, PHF2, CDPF1, FRMPD1,
USP38, MED28, ABHD17B, ATG16L1, SLAIN2, STK38, ABCC1, LMAN2L, ID1, DVL3, AURKA, NRDE2, ZNF319, HEY1, ZC3HAV1, CCNB1, AMMECR1L, FTH1, EGR1, SON, NPC2, OSBP, FZD1, VCP, TMPRSS2,
TBX15, SFPQ, GSK3B, FAM107B, MTCH1, APTX, CCT6A, NLK, SACK1D, CREB3L2, ZFYVE9, WDR26, FOSL2, SORBS1, PSPC1, SLC38A1, DNAJB1, TM9SF4, R3HCC1L, FIGN, AKAP17A, ZXDB, RNF169, FURIN, FAM219B,
FBXO11, SDHD, ASNS, SLC22A5, ZC3H6, TMEM59, KLHL28, ZNF75D, ZBTB7B, CPEB4, UBR5, SAMTOR, SREK1, AP5M1, HSPA5, STK40, TRIP12, RHBDD1, SUPT7L, HNRNPH2, SNX19, FBXO8, RHEB, PIF1, DNAJC16,
ATP10D, EAF1, RAB12, ZBTB43, GPHRA, KIF20A, SLU7, P4HA1, PSPN, TEKT5, AEN, SLC39A9, SOD1, QRICH1, MAP4K2, EFNA1, P2RY6, FKBP1B, LPAR4, TP53INP1, ZNF143, CLK3, UGDH, PEX19, EIF1B,
UBN1, OTULIN, KIAA0513, ESRP1, PTGR1, AHSA1, IL6R, NCOA6, DCAF8, KMT2D, NXPE3, SMNDC1, MOGAT3, CCDC117, H2BC12L, NAP1L2, PPME1, TMCC1, CDS2, SLC6A9, IL18BP, ZNF677, OSGIN1, AKAP8L, ERN1,
GCLM, BRD10, ARIH1, BAZ2A, NRBF2, MARCHF6, TOM1L2, GTPBP2, UQCRC2, AKR1C2, ZKSCAN1, PLRG1, HSPB8, ANKRA2, ZKSCAN4, IFITM10, ACTRT3, PHLDA3, KIAA1217, PELO, AP5B1, CLN8, ZNF433, TNNT2, RBM22,
ARL8B, UTY, MLLT11, RANBP10, NBR1, PCID2, CENATAC, MON1B, TRIM52, ABHD4, SLC49A4, HSD17B7, GTF2E1, CNST, UBE2R2, ZNF586, GSR, SART3, ATF3, WBP1L, LLGL1, TAF7, SESN1, FOXJ3, EPB41,
CD59, PPARA, FAM177A1, PHKB, BTBD7, POLR3C, DBNDD1, UBE4B, DDIT3, PRDM10, ATOSA, MORF4L2, CCDC9, DCAF12, UBN2, GOLGA2, NAA30, ZNF217, AADAT, DSE, MOK, SPRING1, LAMC1, NAT8, KLHL21,
GPR107, DNAJC25, MXD4, RBBP5, SQSTM1, MAU2, ABHD3, EIF2AK3, HSPH1, DYRK1B, HECTD4, TFE3, RAB10, ISCU, CREBRF, SNW1, MVD, DEDD2, ZBTB40, CPEB2, GABPA, STX16, VPS9D1, SERTAD3, BNIP3,
TSPYL4, WBP2, RASSF3, TSSK6, SPHK2, SERINC5, ATG4A, PRKAB1, ZNF646, TPX2, NDUFB5, TAB2, SOD2, MATCAP2, AGO4, IGF2R, TET2, CBLL1, CYP19A1, ANKRD7, HMMR, ZNF791, GATAD2B, MTMR3, EIF5,
KDM2A, ABCC5, FAM13B, SAMD4B, LIMCH1, CLCN3, DCTN5, C5orf22, GIGYF2, GPBP1L1, MFF, SLC31A1, ARRDC4, BCL11B, TNFRSF10A, TMEM87A, DUSP16, DCAF5, ZDHHC7, FOXA1, MARCHF5, DNAJC7, TCEAL9, FAM229A, FLCN,
YPEL5, RTN3, TNFRSF10B, ATP6V1C1, SLC3A2, GRHL1, IP6K1, SRP14, UBR4, HSPA1B, AGO3, PRDM4, GABARAPL2, DVL2, SPAG5, SNX3, TXLNA, PPP6C, PRKAB2, MTHFD2, MAP1LC3B, PNRC1, THRAP3, PLEKHA6, GINM1,
PLOD1, RAB7A, NUP153, RPS27L, OSER1, B4GALNT1, SGSH, SNRNP27, BET1, CREBBP, KDM4A, ZNF490, ERMAP, USPL1, MCL1, BTN2A1, TNPO3, POFUT2, NCBP3, ERRFI1, THNSL2, QKI, SDSL, UBE3B, RHBDD2,
ATP6V1H, CNDP2, GABPB1, TAF3, HHIP, IARS1, TTC39B, CDKN1B, KLHL18, YIPF6, ID2, CEP20, SEL1L3, TRIM27, MOCS2, WASHC2A, MRNIP, PRDM2, FBXO42, TENT4A, RAB2B, PIP5K1A, VEGFA, CCT4, IKBKG,
F11R, CCNB2, COLEC11, FUBP3, TRAFD1, PLPBP, FBXO22, SLC4A1AP, ATXN1L, BTN2A2, ACTR10, STBD1, MED13L, SLC35A2, HIVEP2, TRAF6, UBE2D3, ZIM3, PCYT1A, PRDX1, WNT3A, CHPF2, KMT5A, KIAA0232, YPEL2,
WSB1, CLIP1, LYSMD3, KANK3, GNPAT, MICU1, ZCCHC2, TIGAR, GOLGA8B, FLYWCH1, EGF, C6orf89, SENP2, ATP6V1E1, ITIH1, NLGN3, KDM3A, CLIC4, NCSTN, ZFAT, HSPA8, THAP5, TMED10, ZNF654, AHCYL2,
MIDN, CLCC1, ZBTB34, NANOS3, C2orf42, OTUD7B, RACGAP1, ZNF705G, CALU, DIP2B, ZNF275, CTTN, YIPF4, SPMIP6, ALKBH1, RNF103, DNAJB4, CLASP1, ZNF467, ZFAND3, TM2D3, TNFRSF10D, NR2C2, SLC22A23, DNAJC3,
ZFAND2A, STAT3, DNMT3A, STK17A, UBXN7, MRFAP1L1, ARHGAP19, RAPGEF2, YLPM1, ZNF436, FAM219A, SPTLC1, SYVN1, GRSF1, CPNE2, IRF6, C3AR1, DUSP3, GARRE1, RBM24, H3C7, FZR1, PRG2, SLC7A11, BCL2L13,
PHGDH, RNF19B, SP140, BRIP1, DAZAP2, ABCB6, RABGAP1, TNFRSF9, TMEM40, SMIM20, NUFIP2, UBE2O, GCLC, NEK9, LAMTOR3, NPAS1, KDM5B, PSMA1, ETFA, ZBED6, SNX11, RAB5B, UBQLN1, MTHFSD, ACBD3,
CCDC127, GPRASP2, BSDC1, SPOP, GPN1, JKAMP, RSL24D1, PAAF1, TMEM254, DGCR8, DND1, ZNF577, ZCCHC10, PPM1M, PDPK1, CNNM2, PLEKHM3, SRSF3, CKS1B, C9orf72, TBCEL, MAPK14, CANX, UBE2A, DYRK1A,
ZRANB1, KLF9, ZNF79, SULT1A4, PIR, EXOC4, SLC48A1, ACD, INSIG1, SHC1, ARHGAP35, FAM193A, KEAP1, PRC1, HINT3, NDUFAB1, TRIM69, MFAP2, SLC28A1, RBM47, SP8, TRIM4, RC3H1, NFX1, WDR20,
LPXN, PRRG4, TRIM13, DERL2, ZC3H11A, STX6, LGALS8, GCNT2, PLEKHH2, DHX32, KPNA1, MTMR9, FAM43A, TCP1, SMAD1, DENND2C, RAB5A, PRNP, SLC25A44, CCDC121, MAGT1, VRK3, ANKRD42, DNAJB6, RBM4,
OSGIN2, CKS2, TMEM39A, KANSL3, B3GNT3, GUCD1, CBX5, ARHGAP21, ACKR3, TXNL4B, USP30, ANXA7, MECP2, NQO1, IKZF4, SH3BP4, TLK2, UBAP1, ATAD2B, TM9SF2, FNIP1, NT5C2, UBR2, ALKAL2, TSPYL2,
HIPK2, SERP1, SMAD9, TBC1D5, KCND1, PDIA4, KANSL1, COPG1, KCTD6, PSMB1, EIF4G2, GOSR1, ADORA2A, STIP1, RNF146, RIC1, ARID1A, NIBAN1, TTLL3, CCDC163, CYP2R1, FBRS, SCPEP1, CERS6, TRIM73,
TMED7, ABHD2, HSPA4L, SDCBP, PSMD10, PSEN1, GOLGA7, XPOT, ACOT13, SPRED3, SESN2, ARIH2, PRKCA, PDE1C, SERINC3, RIMOC1, DCDC1, MAP3K1, GNPDA1, IL2RB, KLHL12, CALCOCO2, GID4, DCP1A, UBE2Z,
NAA20, MACIR, SPECC1L, MAFG, NECAP1, ZNF853, KMT2E, SCYL3, AKR1B10, SERTAD1, CUX1, SRP68, MKRN1, TIGD6, GPR135, FXR2, BUB1, RNF213, KIF23, TERF1, NMNAT1, ZNF548, CDK13, DNAJA1, KIF4A,
PPP2CB, FOXJ2, ALDH3A2, ATXN1, ERP44, CHURC1, KAT7, IL17RA, PPM1D, MXD1, SETD5, GHITM, XPC, AP2B1, PIGH, XPNPEP3, TNKS, OSBPL9, ABITRAM, MTERF4, RBM23, EID3, PARD6B, SETD1B, ATXN7,
FAF2, IP6K2, HADHB, STAC, ANKRD11, NDEL1, GADD45A, GDF15, MSMO1, ULK1, ZNF142, CDK5RAP2, HSPA1L, VPS39, BANP, RBM39, BRD1, NCOA7, S1PR3, GARS1, CEACAM19, PSMD14, RFFL, RGPD1, CYB5D2,
TXNRD1, ZFAND5, WWC3, PANX2, ZNF24, MED13, MAPK6, HIPK1, SMCR8, EPHB3, TULP3, NPLOC4, TANK, ZFY, CDKN2C, KDM6B, CYP4F11, MFSD11, BAG3, TACR1, KRCC1, SMG7, PIGG, AKR1C1, LRIF1,
ATG5, C10orf88, COA6, KDM5A, CCNG1, TRIM16, ZNF862, TYW3, SPATS2, STX3, BCAS2, SBSN, FBXO3, DNAJB11, PRKD2, UBE2B, LMTK2, CDK12, ST13, ATP6V0A1, OTUD5, CYTH2, ODAD3, ZKSCAN2, HSPA4,
ZFAND6, NXPH3, TMEM31, FBXO32, GNB1, ZFP91, SARAF, TSHZ1, HMOX1, FECH, KIF1B, C8orf76, GDNF, GFM2, TPTEP2-CSNK1E, CDC23, ATP6V1G1, MARK3, ATXN7L3B, PTGES3, TCTN1, HMGB2, GALNT5, BOC, COPA,
ARL6IP1, TLR6, BAMBI, SRXN1, ASPA, PSMD11, TSC1, PPARD, NDST2, TTK, RBM48, LPIN1, UNKL, ZNF746, HSPA6, PLEKHM1, TBXAS1, CNOT4, EARS2, KDM3B, TMEM41B, HSP90AA1, MAP3K13, RPN2, AP4E1,
TIAL1, CSNK1D, SEC31A, HJURP, IRAK2, PRPF38A, PKNOX1, PSMD7, EP300, DDB2, TNFRSF1A, SOS1, AMFR, PSAT1, SLC26A1, ACER2, POLH, MYO10, COPB1, NCOA2, MYNN, GTSE1, TMEM135, PWWP3A, IGHMBP2,
ACAD10, YY1AP1, TMEM68, ATP6V1B2, HYOU1, ZNF764, GTF3C3, SEC23B, LSM14A, TOX4, BTF3L4, SENP1, PYDC1, KHDRBS1, CLCN6, RDH10, MYL12B, DNAJB9, UBE2H, PCDHB16, PRR23C, MCFD2, EYA3, CACYBP, TMBIM6,
MDM2, TFG, IST1, ZNF532, SNAP23, TNFSF4, HSP90AB1, NSG1, SMG8, GABPB2, KIF21A, PRAME, CPEB3, ZNF212, PRKAR1A, PAFAH1B1, CCT5, AP1G1, RBM5, COIL, CC2D1B, CAMK2N1, ZBTB7A, KCMF1, EML6,
SMURF1, GPBP1, SEC61A1, TBC1D3L, COQ10B, FBXL19, PHC3, RAB3GAP1, SELENOK, CCNI, HBP1, HIKESHI, MPZL3, PHF8, ADIPOR2, CSNK1G1, MORF4L1, ATPSCKMT, PPP1R15B, KHNYN, MARVELD2, SNIP1, BEST1, AP3M1, TBC1D20,
MYT1, MAPRE3, MCM9, RBM33, KDM5C, GABARAPL1, PLAA, HADHA, ZNF3, DNAH10, RRAGC, EIF2S2, RNF115, DNAJA2, VEGFD, ZNF473, NPEPPS, GPR158, SLC5A2, CILK1, RNF103-CHMP3, TOB1, BTG2, CBL, RNF11,
AKIRIN2, CHORDC1, FOXN4, PAPOLA, WTAP, RSPO4, NAP1L4, SEC14L1, HSPA13, ASXL2, TMUB2, GPX2, CEP104, MRPL18, PPID, RSRC2, SPATA9, ARCN1, TOR1AIP2, CBR3, PPP1R12A, WDR91, ZNF329, FHIP2A, GSTA4,
ZMAT3

Down-regulated or lower (1087):
BZW2, SNAPC2, MAGEF1, CBR4, MCMBP, TUBA4A, TJP3, DOP1B, ADSL, EHD4, TMEM45B, MCM7, CCNE1, PLEKHF1, EPHB4, ZBTB42, XRCC2, SHANK3, RASSF3, HAUS5, SH3PXD2B, FAM222A, CAPN13, AFG3L2, NANP,
HNRNPD, JDP2, SAPCD2, PPIAL4A, TSEN54, ARRDC2, FYCO1, VDR, ZNF696, THEM6, ANKRD27, TPCN1, CHST10, KCNQ4, TTF2, ZNF850, BLM, RFC5, MAPK1IP1L, ASB13, NEUROD2, APLN, STC2, FANCF, PRR27,
MTFP1, SBK1, TNS2, APOL2, DPYSL5, SLCO2A1, DDX51, TMEM60, FANCE, RAB27B, CRCP, CLDN8, MLXIPL, BRME1, URB2, ANKRD13B, TSLIG3A, LYAR, RCL1, GNAZ, RMND1, BHLHE40, RFC3, PPARGC1B, NOL10,
EXTL1, NSMCE4A, UBE2L6, DUSP4, LRRC45, TIPIN, INF2, EIF2B1, RRAD, USP2, LDLRAD3, MCF2L, WNT7B, RABIF, ZC3H12C, XYLT2, DNAAF5, TRMT6, CARMIL1, PSD3, GREB1L, CAMSAP1, CXorf38, UTP14A, RETREG1,
PTPN14, C14orf132, TMEM43, ASF1B, CLSPN, CITED2, DHFR2, PRMT6, TACR2, RUNX2, TIMM9, PXDN, PLEKHA7, NKD1, RGS2, DOCK4, DHX37, DNAJC9, WNK2, DKC1, MCM4, ISG20L2, TASP1, F2RL1, CDCA7L,
RTKN, MCM10, CDC42EP1, ZNF587B, OAS3, MRM1, BAHCC1, DIPK1B, TNFRSF21, MRM2, UTP6, RBBP8NL, OGG1, DDO, JAG2, EHD1, RBBP9, CTDSPL, AKAP13, FANCG, SLC25A19, STARD9, CES5A, SRMS, NUP85,
URB1, FLVCR2, MRPL17, ERLIN1, PRXL2B, RRP12, VWF, FOXRED2, TRMT61A, SLAIN1, ZNF589, OGFR, SIPA1L1, TIGD5, VASH1, APBA2, PXYLP1, MTHFD1, ACACB, UBIAD1, CABLES1, NR2C1, ELAC2, GINS3, CCM2,
STX2, OR6C4, AHNAK, PEX3, E2F2, TCHH, SGSM1, OAF, ENDOD1, ABCB10, SNAPC4, GPSM1, ELMO2, NOP14, NOTCH3, SCO2, GCH1, METTL8, PLCB3, ZNF496, KLHL29, KHK, RHBDF2, TRAF3, SLC7A2,
NKX3-1, TRIM35, CACHD1, MORN1, TLE1, CDCP1, DHODH, PER2, PLEKHG4, KCNK13, JCAD, EXO1, DDX11, NR4A1, SENP3, NSMAF, ARHGAP6, FZD4, ARID5B, GFOD2, DDX24, TMCC2, KSR2, SIX1, C2CD2,
EP400, DSEL, ACD, DHDDS, ARRB1, XRN2, CBX2, BSPRY, SCO1, CORO2A, NASP, USP43, CAMKK1, HEATR1, NOL6, HMBS, DCBLD1, PLEKHN1, RIMS1, CHRNA2, ATP10A, CDC42EP3, NEK6, B4GALNT4, CIAPIN1,
NAGK, CDK2, PPM1F, HES4, L3MBTL3, LAMA1, SIPA1L2, GREB1, BIRC3, TMEFF2, KIF21B, PIM2, CEP131, TDP1, RAB26, PLEKHG2, NFIB, ZNF124, INAVA, SOX4, ZNF232, EPHA7, DVL1, ARSG, ABLIM1,
TDRD7, TSC22D3, SCLY, HOXC12, GEMIN5, VASH2, SPDEF, GRID2IP, TMEM218, RRP9, MTAP, REXO4, NR5A1, CTDSP1, DTL, SCFD2, DSCC1, SLC16A6, RILPL2, GUCY1B1, DCAF4, SSPN, PUS7, TBX1, FAM81A,
NRARP, BTNL9, RRS1, PTK6, ZFYVE28, B4GAT1, ST6GALNAC1, TNFAIP3, TRIM65, DPH2, AGAP3, PLEKHG3, DNAJC5, SGPP2, ALKBH2, CYTH3, PBDC1, HIP1, YWHAH, TLCD1, WDR76, EHMT2, MTOR, HEXIM2, EXOSC4,
ZMYND19, LOC102724023, GCNT1, ZNF704, MYCL, IL17RB, RNF122, LRRC20, POLRMT, AKNA, ZCCHC24, ZBTB10, IFIH1, GINS4, CIAO1, PDE9A, PATZ1, TMEM63A, ZBED1, PKMYT1, SNAPC5, THNSL1, RPUSD2, CCDC102A, NETO2,
C6orf132, KIAA0930, NINL, CSKMT, NFKB2, HELZ2, MEIS1, FBXL16, AMACR, TSEN2, IMP4, HILPDA, UBXN10, KANK2, KNOP1, COG8, PKP2, C1orf21, MAK16, LMO2, INHBB, UCK2, FAAP100, NOA1, KLHL23,
MCM5, SLC35B4, ZNF544, UBE2D4, MUS81, TMEM201, ZNF697, USP54, DMAC2L, ACOD1, SIX5, METTL3, ALPK3, WWC1, LRSAM1, NFIA, PCNA, GALNT15, CCDC137, GNB1L, TOE1, TRIM45, MSH6, PPFIBP2, RNF144A,
XRCC3, PGP, TSPAN8, SLC6A6, PLXNA1, GLB1L2, MED11, SMCO4, FBH1, WRAP53, EDA, ANKRD29, APOBEC2, SRSF2, PCGF3, TCOF1, SLC52A3, TBC1D1, RAB19, FRY, ELP3, USP18, ZNF783, GJD4, ULBP3,
ZNF681, ARMC9, TTYH2, SPIN4, AGL, LFNG, HGH1, NR2F2, SLC43A1, STK10, IMPDH1, RAB29, TERT, SOX9, WDR77, UNG, NOL3, PLA2G4F, TNRC18, MYO19, AMOT, ST6GALNAC4, LMNB1, MPV17L, AHNAK2,
EPN2, PLCG1, JMJD4, TBC1D2B, SLC31A2, NOPCHAP1, EFR3B, CDC6, FBXO41, ASDURF, ABCF2, VAV2, DIMT1, NCEH1, DRICH1, UTP4, VMA22, ESRRA, G3BP2, SPNS2, PMS1, SIM2, XPO5, RARG, PODXL,
CYTH1, CCL2, PTPN6, ISOC1, RTL10, PARP12, POLR1A, LZTS3, METTL1, GBP1, CACNB3, IFFO2, BOP1, ZNF737, ATP8B2, STEAP3, IGSF9, BTN3A1, UXT, ZDHHC8, TUBB2A, CDT1, MMEL1, EIF2S1, ACOT11,
MRPS26, EPPK1, RBM12, NCAPD3, LHX2, TSR1, NUP43, RAPGEF5, SLC25A29, ABTB2, ZNF69, MYD88, EPHA6, PWP1, KIAA1671, SURF6, ARHGEF1, CHAC1, PSEN2, CLXN, ACTRT1, FBN2, IFNAR2, CHAF1A, RHOV,
FAM174B, TFB2M, CRISPLD2, PBX3, CD83, PRR15L, RPH3AL, PRKCH, ZWINT, PTPN23, RALGDS, MARVELD1, PFKFB3, TRIM47, TMTC2, TIMM8A, GAR1, MYBBP1A, ITGA2, NFATC2, SNX33, WDR4, GMNN, PIK3C2B, AMHR2,
COQ8A, SALL2, LECT2, RAD51D, POLR3H, HS3ST1, DMBX1, ARHGEF37, FAAP24, MAFB, GMPS, ARNT2, TMEM243, PPM1H, PCGF6, ANAPC1, GEMIN4, BRINP3, SMKR1, GLI3, LONRF1, CPNE2, TPM1, PKNOX2, RBMXL1,
MICAL3, HYAL2, NEU3, EGFR, FLNA, ADCY8, KCNK5, ATXN3, PDCD2L, DTNBP1, ANKRD16, ADRB1, CDC14A, NUP214, PTGFRN, FAM89A, TIFA, SERBP1, ARF6, CHD4, RAB36, SNX21, RMI2, SLC1A1, KAZN,
GINS1, PDSS1, ESRP2, RBMX, GLUL, LPCAT4, BDH1, POLD1, SLC25A12, FAM86B1, RAB3A, RFWD3, TEDC2, EBF3, RPS6KA4, ADSS2, SEH1L, GDPGP1, PARS2, WDR12, MCM3, PRAG1, ASPNAT, SP100, IKZF3,
SLC25A4, CHDH, PANX1, DENND2B, DTD1, TFAP4, POLR1E, PARP10, UBE2G2, CHTOP, HMG20B, GPRIN1, HEATR3, DTX4, ANKS6, FHDC1, RAB27A, ATAD3A, MRPS34, DEPDC5, MRAS, AMPD2, PCSK6, PDCD11, RFX2,
BEND3, ARHGEF19, RAD54L, BTBD9, TRIP13, SDC3, PTK2B, BOK, ANO7, AATF, NOP56, ZNF22, STK33, PELI3, SAMD13, NAT10, TMEM63C, DSPP, ETNPPL, THRA, H1-0, PDE4D, ICMT, MESP2, PLEC,
DAXX, RBM28, ADCY1, CCND1, PCIF1, LMO4, TOP3A, NOD1, SNAI1, BCL2, PRKCD, TRIM68, SLC29A1, RFX6, MAPK12, CRB2, ARHGAP18, RAP1GAP2, PUS1, RCC1, OTULINL, GPR37, CORO1A, MRPL15, RSAD1,
CHST12, CDCA4, TRAM2, FLNB, PRSS23, CISH, CHCHD7, TNFRSF19, TNFAIP8, DNAAF2, METAP1, FXN, RRP1B, ZNF215, ZNF365, PNMA1, PPIF, RHPN2, NBPF1, TRIM25, EXOSC2, NT5DC3, ERCC6L, RNF207, DAGLA,
KLHL8, MCM6, NUAK2, ARHGEF4, SLC19A1, PIAS3, FTSJ3, SPTBN2, CARD10, E2F8, MAPRE2, C17orf58, SHH, UBAP2, SLC46A1, SH3RF1, PACSIN3, CCDC6, DHRS2, FHOD1, FEN1, DGKQ, JPH1, HOXA10, IL17RD,
SPC24, ARHGEF15, PER1, PSMC3IP, SYTL4, TFDP1, CCDC85C, ARHGAP39, ARL4D, TLL1, PER3, TBC1D9, PPRC1, RECQL4, COG2, ZBTB12, HOXB3, AGPAT3, ARHGEF26, MAP3K6, PRR12, DIS3L, TBC1D25, KLF13, MRPS25,
ADGRE5, PRMT2IP, CCDC86, IVNS1ABP, UTP20, SLC25A17, CDC25A, AKAP1, PRMT7, STN1, PDLIM5, NTHL1, TNFRSF12A, PRR5, PRAMEF9, ZHX2, NOTCH2, RAD51, ESPL1, TMEM121, MPG, ARHGAP8, OSBPL5, TMEM18, BRIX1,
GADD45B, CCDC125, SLITRK4, NUDT11, PIGM, JAG1, CTPS1, PCDHGB1, SORBS2, ELOA, SPIN2B, HLF, TUBB, DCAF16, NUP155, DNAJC22, TWNK, SLC2A3, TEX2, NR1D1, ELMO3, RAB20, DISP2, RAB3D, ADCY9,
UBE2Q2, ARMC6, CDCA7, NLE1, DLX1, MICAL2, GTPBP3, RDH13, CCAR2, PDE7B, UBTD2, DCLRE1B, SMYD4, RPUSD1, ING5, TBC1D14, MCM3AP, AFG2A, ABCF1, CHAF1B, TMEM120B, POLR1B, ALDH1B1, AFF3, FKBP5,
TNFSF15, RIPOR2, F7, MOCS1, RGS19, H6PD, ELFN1, PHLDB1, VGLL4, RIN2, MAF, ARID5A, SLC35F2, LRRC10B, MFHAS1, SLX9, RFXAP, KCTD15, MANEAL, ACTR5, SMPDL3B, NR3C2, IL4R, CGNL1, NCKIPSD,
GPATCH4, TUBGCP5, TONSL, ABHD17C, VIPR1, STRIP2, TCFL5, RGS12, RNF126, UHRF1, NOLC1, RTN4RL1, ZNF827, EPHA1, LPAR3, NOP16, MMP15, TCF19, TMA16, TFDP2, TRIM38, FOXP1, IL9R, NHSL1, PNPLA3,
CMC2, MARCKS, LRRC3, DUSP9, HNRNPF, QTGAL, KLF11, CASP2, WDR3, PAQR4, TGFBRAP1, RFC4, PFAS, DCTD, GART, CAMKK2, THADA, SLC16A3, TSGA13, ITPKB, NR2C2AP, INTS5, SETD6, WDR6, SRCIN1,
ZIC2, ZNF655, SLC25A15, SLC61A1, HAGHL, TBC1D24, SLC12A9, MAOA, MTRR, MTCL1, PLCXD1, TEAD4, TBC1D8, CCDC15, TMEM109, USP36, SH2D4A, GRK1, SEMA3G, C1orf198, CNKSR2, SPTBN5, POLA2, ACOT9, POLR1D,
LRIG3, ANKRD13A, WNT9A, MBD3L3, APEX2, EFNB2, FCHSD2, GPR157, DUS1L, AMIGO1, ACBD4, MPP3, ECE1, SAC3D1, TGM3, MSH2, BIN1, GOLGA7B, TARBP1, HS6ST1, GYG2, BCL2L11, PRPF4, EFNA3, MFSD2A,
PPY, MMACHC, EEF2K, MARS2, TEX101, KIF20B, CGN, LARGE2, APOL3, BRI3BP, WNT10B, RAB11FIP4, UMPS, ZNF512B, CBARP, BICD2, GLS2, IRF3, TANC2, DNMT1, FAM53A, SHFL, ANAPC7, WDR74, NREP,
RSL1D1, SRSF7, SFXN2, RAB23, FITM2, BCAR3, DDIT4, TRERF1, TCHP, EXO5, TMEM69, ARHGAP10, PITX1, ARHGAP9, METTL13, GTF2H2C, ENTR1, RIPOR1, MID1IP1, PES1, CYB5D1, SLC20A2, CTU2, HOOK2, CCDC51,
SHROOM3, PMM2, RGS16, GTPBP4, RRM2, TMCO6, POLR1G, SLC2A4, ZNF367, IGSF9B, NCAPH, HSD3B1, TOR1A, ZNF765, ZNF618, SLC25A22, MEX3A, MTMR14, MAT2A, BCORL1, COQ10A, NAV1, TFF1, C2orf15, GLCE,
IRS1, MED22, NIP7, CCDC88C, TELO2, TPM4, CENPB, FLAD1, UBL4A, PRIM1, SLC5A6, SPIRE2, ERVMER34-1, SLCO5A1, NOB1, C4orf46, PWP2, CPT1A, MYO1E, GINS2, SOX13, NEURL1B, CLN6, ADAT1, CHCHD4,
PEX5, IRF7, LRFN1, JARID2, SLC9A2, ELL3, TSPAN18, VOPP1, ASH2L, CCDC138, CORO1C, XYLB

Gene set: GSE48812 2 V 6 SULFORAPHANE HUMAN
Study: GSE48812
